Organism: Homo sapiens
Source: Harmonizome dataset Tahoe Therapeutics Tahoe 100M Perturbation Atlas
Set type: drug perturbation
Association: gene-drug perturbation associations by differential expression of gene following drug perturbation
Measurement: gene expression by RNA-seq

Increased expression (100):
- AKAP12 (A-kinase anchoring protein 12)
- ZSWIM6 (zinc finger SWIM-type containing 6)
- IGFBP3 (insulin like growth factor binding protein 3)
- LMTK2 (lemur tail kinase 2)
- UBC (ubiquitin C)
- BAIAP2L1 (BAR/IMD domain containing adaptor protein 2 like 1)
- RABGEF1 (RAB guanine nucleotide exchange factor 1)
- TXNRD1 (thioredoxin reductase 1)
- FTH1 (ferritin heavy chain 1)
- ARIH1 (ariadne RBR E3 ubiquitin protein ligase 1)
- EZR (ezrin)
- SGMS2 (sphingomyelin synthase 2)
- TRRAP (transformation/transcription domain associated protein)
- RAB1A (RAB1A, member RAS oncogene family)
- RIOK3 (RIO kinase 3)
- SEC31A (SEC31 homolog A, COPII component)
- EMP1 (epithelial membrane protein 1)
- SIK3 (SIK family kinase 3)
- ARL6IP1 (ARL6 interacting reticulophagy regulator 1)
- CRY1 (cryptochrome circadian regulator 1)
- KLF5 (KLF transcription factor 5)
- RAB2A (RAB2A, member RAS oncogene family)
- GOLGB1 (golgin B1)
- TPM3 (tropomyosin 3)
- PMM2 (phosphomannomutase 2)
- DOCK5 (dedicator of cytokinesis 5)
- EXT1 (exostosin glycosyltransferase 1)
- EEF1A1 (eukaryotic translation elongation factor 1 alpha 1)
- HERC4 (HECT and RLD domain containing E3 ubiquitin protein ligase 4)
- IQGAP1 (IQ motif containing GTPase activating protein 1)
- PALM2AKAP2 (PALM2 and AKAP2 fusion)
- NOP58 (NOP58 ribonucleoprotein)
- AKAP9 (A-kinase anchoring protein 9)
- BLZF1 (basic leucine zipper nuclear factor 1)
- RPS2 (ribosomal protein S2)
- FBXO11 (F-box protein 11)
- MYO1E (myosin IE)
- EIF3H (eukaryotic translation initiation factor 3 subunit H)
- CYSTM1 (cysteine rich transmembrane module containing 1)
- UBE2R2 (ubiquitin conjugating enzyme E2 R2)
- PABPC1 (poly(A) binding protein cytoplasmic 1)
- EIF1 (eukaryotic translation initiation factor 1)
- SMAD3 (SMAD family member 3)
- OXSR1 (oxidative stress responsive kinase 1)
- ABL2 (ABL proto-oncogene 2, non-receptor tyrosine kinase)
- AKAP13 (A-kinase anchoring protein 13)
- TRA2A (transformer 2 alpha homolog)
- FOSB (FosB proto-oncogene, AP-1 transcription factor subunit)
- EIF3A (eukaryotic translation initiation factor 3 subunit A)
- JMJD1C (jumonji domain containing 1C)
- SPAG9 (sperm associated antigen 9)
- ACTN4 (actinin alpha 4)
- GREB1L (GREB1 like retinoic acid receptor coactivator)
- ARHGAP42 (Rho GTPase activating protein 42)
- TJP1 (tight junction protein 1)
- CALU (calumenin)
- PDXDC1 (pyridoxal dependent decarboxylase domain containing 1)
- EEF2 (eukaryotic translation elongation factor 2)
- POLR2A (RNA polymerase II subunit A)
- NCEH1 (neutral cholesterol ester hydrolase 1)
- TSC22D2 (TSC22 domain family member 2)
- SUCO (SUN domain containing ossification factor)
- MPRIP (myosin phosphatase Rho interacting protein)
- TAOK3 (TAO kinase 3)
- SVIL (supervillin)
- HIVEP2 (HIVEP zinc finger 2)
- XRCC5 (X-ray repair cross complementing 5)
- ASAP1 (ArfGAP with SH3 domain, ankyrin repeat and PH domain 1)
- PPP1R15A (protein phosphatase 1 regulatory subunit 15A)
- NUP98 (nucleoporin 98 and 96 precursor)
- DPM1 (dolichyl-phosphate mannosyltransferase subunit 1, catalytic)
- PSME4 (proteasome activator subunit 4)
- GDA (guanine deaminase)
- SQSTM1 (sequestosome 1)
- HSP90AB1 (heat shock protein 90 alpha family class B member 1)
- CLIP2 (CAP-Gly domain containing linker protein 2)
- RPS6KC1 (ribosomal protein S6 kinase C1)
- RASAL2 (RAS protein activator like 2)
- RPL4 (ribosomal protein L4)
- EFNA5 (ephrin A5)
- TAF1D (TATA-box binding protein associated factor, RNA polymerase I subunit D)
- PCSK5 (proprotein convertase subtilisin/kexin type 5)
- UPF2 (UPF2 regulator of nonsense mediated mRNA decay)
- RUNX1 (RUNX family transcription factor 1)
- MCL1 (MCL1 apoptosis regulator, BCL2 family member)
- HP1BP3 (heterochromatin protein 1 binding protein 3)
- VMP1 (vacuole membrane protein 1)
- SEPTIN7 (septin 7)
- AP3S1 (adaptor related protein complex 3 subunit sigma 1)
- TRIP12 (thyroid hormone receptor interactor 12)
- CSNK1A1 (casein kinase 1 alpha 1)
- JAK1 (Janus kinase 1)
- WWC1 (WW and C2 domain containing 1)
- LOC112694756 (uncharaterized LOC112694756)
- FUS (FUS DNA/RNA binding protein)
- RAB7A (RAB7A, member RAS oncogene family)
- DNAJB6 (DnaJ heat shock protein family (Hsp40) member B6)
- MTDH (metadherin)
- CDK13 (cyclin dependent kinase 13)
- RLF (RLF zinc finger)

Decreased expression (100):
FLNB, ERO1A, LAMB3, F3, GAPDH, NDRG1, ITGA6, TPT1, WSB1, FERMT1, PLAUR, HSP90B1, FNDC3B, ARPC1B, DHRS9, VCAN, FAM13A, ITGA2, VCL, DPY19L1, UBA6, FUT8, PTPN12, SKAP2, MBOAT2,
PARP8, UPP1, CD2AP, DDX60L, ASPH, RICTOR, MXD1, PRSS3, ZMYND8, VEZT, ZNF292, ADAM9, TMSB10, BIRC6, CEACAM5, YWHAZ, FAM3C, PERP, TPM4, NALF1, NUDT4, RPL35A, OGA, CEACAM6, SLMAP,
ZFP36L1, SLC35F3, CLMP, S100A10, MAP4K4, FAM107B, EPS8, SBF2, ZMYM2, EXOC1, ARHGAP5, ANLN, S100A11, PTMA, RPS12, MAML2, LPGAT1, ANTXR2, HMGA1, KMT2C, DSG3, ITGB1, NT5C2, DIAPH2, SERPINB1,
GPRC5A, PHLDA1, MYL12A, RPL31, CNOT2, RNF213, TMCC1, BMERB1, APBB2, LAMC2, MT2A, AFDN, JUP, TGFA, BRWD3, DLG1, AP3B1, CTBP2, RPL23, UACA, STK39, ZNF395, PLEK2, MARK3, SEMA4B

Set: Belumosudil (mesylate)_AsPC-1
Belumosudil (mesylate) perturbation in AsPC-1 cell line (Tahoe Therapeutics)
